# BD-23-MT28_1uM

Organism: Homo sapiens
Source: Harmonizome dataset NIBR DRUG-seq U2OS MoA Box Gene Expression Profiles
Set type: drug perturbation
Association: gene-drug perturbation associations by differential expression of gene following drug perturbation
Measurement: gene expression by RNA-seq

Dose=1uM, Mifepristone, Glucocorticoid Receptor (GR) Antagonists;Androgen Receptor Ligands;Progesterone Receptor Antagonists;Internal Ribosomal Entry Site (IRES) Inhibitors targeting ALPI, ALPL, ALPP, AR, NR3C1, PGR (Novartis, 55245)

Increased expression (13):
- PHPT1 (phosphohistidine phosphatase 1)
- HSPB1 (heat shock protein family B (small) member 1)
- GAPDH (glyceraldehyde-3-phosphate dehydrogenase)
- MVP (major vault protein)
- RPL18A (ribosomal protein L18a)
- AADAC (arylacetamide deacetylase)
- CSNK2B (casein kinase 2 beta)
- ECH1 (enoyl-CoA hydratase 1)
- RPLP2 (ribosomal protein lateral stalk subunit P2)
- SCAND1 (SCAN domain containing 1)
- RPS15 (ribosomal protein S15)
- MYL2 (myosin light chain 2)
- TMEM9 (transmembrane protein 9)

Decreased expression (4):
SECISBP2 CDK2AP1 KIF15 ERCC2

Link: https://pubchem.ncbi.nlm.nih.gov/compound/55245
